Organism: Homo sapiens
Source: Harmonizome dataset CMAP Signatures of Differentially Expressed Genes for Small Molecules
Set type: small molecule perturbation
Association: gene-small molecule associations by differential expression of gene following small molecule perturbation
Measurement: gene expression by microarray

Increased expression (100):
PTAFR, DBT, DDX31, CDC14A, CAMSAP2, CBL, CACNB3, ERMAP, ADAM17, PAOX, RECQL, EIF2AK1, CAMKMT, IGHG1, ATP1B1, AGGF1, PSEN1, RALGAPA1, RPS6KB2, CNTLN, ZNF254, REL, ACOT11, TM2D1, COL15A1,
SGSM3, GLCE, TFIP11, RC3H2, PLS1, KCNA3, RAB23, MTNAP1, ATP2A3, TLK1, MYOF, ZDHHC18, HSPA4, FZD6, DNAJB12, TMOD3, PRUNE1, MLLT3, SALL2, GIMAP6, NR4A1, PNRC1, INPP5K, GTF3C4, SPR,
SPN, NKRF, ATP6V0E1, SEC22A, DNAJB4, ATP11A, MINDY2, KAZN, B4GALT4, SRSF11, YY1, ANKRD6, H2BC5, DNAJC4, ICAM1, SOS2, PDE3B, NFRKB, VAMP2, LEFTY2, MTMR1, GPR19, ATP13A3, TOMM22, AKTIP,
SPAG4, CEP290, NFKBIB, QKI, ATP7A, FOXD1, NUP160, PATZ1, PHC1, ZFYVE16, PPFIA1, EML3, ZNF133, TNFRSF12A, ARL4C, ARIH2, MINDY3, ASAP1, EML4, ERCC4, NRP1, TCTN1, PDE4DIP, ASH1L, MAP4

Decreased expression (98):
- ABHD4 (abhydrolase domain containing 4, N-acyl phospholipase B)
- ADTRP (androgen dependent TFPI regulating protein)
- ALPK1 (alpha kinase 1)
- ARHGAP10 (Rho GTPase activating protein 10)
- ARID5A (AT-rich interaction domain 5A)
- ASAP1-IT1 (ASAP1 intronic transcript 1)
- ASGR2 (asialoglycoprotein receptor 2)
- ATP8B1 (ATPase phospholipid transporting 8B1)
- B4GALT2 (beta-1,4-galactosyltransferase 2)
- C5 (complement C5)
- C5AR1 (complement C5a receptor 1)
- CDC37L1 (cell division cycle 37 like 1, HSP90 cochaperone)
- CDK3 (cyclin dependent kinase 3)
- CENPT (centromere protein T)
- CEP170B (centrosomal protein 170B)
- CEP97 (centrosomal protein 97)
- CIDEB (cell death inducing DFFA like effector b)
- CNN2 (calponin 2)
- COG4 (component of oligomeric golgi complex 4)
- CPTP (ceramide-1-phosphate transfer protein)
- CTDNEP1 (CTD nuclear envelope phosphatase 1)
- CTDP1 (CTD phosphatase 1)
- DEF6 (DEF6 guanine nucleotide exchange factor)
- DEPTOR (DEP domain containing MTOR interacting protein)
- DNAJC17 (DnaJ heat shock protein family (Hsp40) member C17)
- DTX4 (deltex E3 ubiquitin ligase 4)
- DUSP8 (dual specificity phosphatase 8)
- E4F1 (E4F transcription factor 1)
- ERN2 (endoplasmic reticulum to nucleus signaling 2)
- FAM184A (family with sequence similarity 184 member A)
- FBRS (fibrosin)
- FGGY (FGGY carbohydrate kinase domain containing)
- FKBP14 (FKBP prolyl isomerase 14)
- FURIN (furin, paired basic amino acid cleaving enzyme)
- FUZ (fuzzy planar cell polarity protein)
- GALNT6 (polypeptide N-acetylgalactosaminyltransferase 6)
- GCNT1 (glucosaminyl (N-acetyl) transferase 1)
- GMPPB (GDP-mannose pyrophosphorylase B)
- GPSM3 (G protein signaling modulator 3)
- GTF2IRD1 (GTF2I repeat domain containing 1)
- HIRA (histone cell cycle regulator)
- HP (haptoglobin)
- IL24 (interleukin 24)
- IMPDH1 (inosine monophosphate dehydrogenase 1)
- IP6K1 (inositol hexakisphosphate kinase 1)
- ITGB7 (integrin subunit beta 7)
- JUNB (JunB proto-oncogene, AP-1 transcription factor subunit)
- KLF13 (KLF transcription factor 13)
- LRRC37A3 (leucine rich repeat containing 37 member A3)
- MAPK12 (mitogen-activated protein kinase 12)
- MAPKBP1 (mitogen-activated protein kinase binding protein 1)
- MED9 (mediator complex subunit 9)
- METTL8 (methyltransferase 8, tRNA N3-cytidine)
- MTHFD2L (methylenetetrahydrofolate dehydrogenase (NADP+ dependent) 2 like)
- MXD3 (MAX dimerization protein 3)
- NPDC1 (neural proliferation, differentiation and control 1)
- OR7E47P (olfactory receptor family 7 subfamily E member 47 pseudogene)
- PIGH (phosphatidylinositol glycan anchor biosynthesis class H)
- PNOC (prepronociceptin)
- POLH (DNA polymerase eta)
- POMZP3 (POM121 and ZP3 fusion)
- PPCS (phosphopantothenoylcysteine synthetase)
- PUS7L (pseudouridine synthase 7 like)
- RHOBTB2 (Rho related BTB domain containing 2)
- RNF2 (ring finger protein 2)
- RPL23AP7 (ribosomal protein L23a pseudogene 7)
- SASH3 (SAM and SH3 domain containing 3)
- SHPK (sedoheptulokinase)
- SLC25A10 (solute carrier family 25 member 10)
- SLC25A28 (solute carrier family 25 member 28)
- SLC2A6 (solute carrier family 2 member 6)
- SLC50A1 (solute carrier family 50 member 1)
- SLPI (secretory leukocyte peptidase inhibitor)
- SMYD5 (SMYD family member 5)
- TASL (TLR adaptor interacting with endolysosomal SLC15A4)
- TBC1D17 (TBC1 domain family member 17)
- TCTA (T cell leukemia translocation altered)
- TFE3 (transcription factor binding to IGHM enhancer 3)
- THEM6 (thioesterase superfamily member 6)
- THOP1 (thimet oligopeptidase 1)
- TKFC (triokinase and FMN cyclase)
- TLE5 (TLE family member 5, transcriptional modulator)
- TM7SF3 (transmembrane 7 superfamily member 3)
- TOM1 (target of myb1 membrane trafficking protein)
- TRIM5 (tripartite motif containing 5)
- TRMU (tRNA mitochondrial 2-thiouridylase)
- TRPC4AP (transient receptor potential cation channel subfamily C member 4 associated protein)
- TRPS1 (transcriptional repressor GATA binding 1)
- UBE2NL (ubiquitin conjugating enzyme E2 N like (gene/pseudogene))
- UNC13B (unc-13 homolog B)
- UNC93B1 (unc-93B1 regulator of TLR signaling)
- VILL (villin like)
- YJU2 (YJU2 splicing factor homolog)
- ZBTB48 (zinc finger and BTB domain containing 48)
- ZNF223 (zinc finger protein 223)
- ZNF669 (zinc finger protein 669)
- ZNF721 (zinc finger protein 721)
- ZNF816 (zinc finger protein 816)

Gene list: procainamide-1263
